Organism: Homo sapiens
Source: CM4AI KOLF21J CRISPRi Gene Perturbation Atlas, Harmonizome

Up-regulated genes (283):
LOC124900192, TRPC3, SULT1C4, HELQ, HLA-DMB, BUD13, ECT2L, FSIP2, PXMP2, ZSCAN1, GPR82, BTN3A1, TGFB3, AMACR, SLCO4A1, TUBA8, ZFAND4, TFG, IL27RA, ZHX1, SLC44A3, RNF182, PCDHB15, CD47, COLEC11,
ZNF362, GLRA3, KLK13, BAAT, USH1C, SLC4A5, QRICH2, GRID2, FSD1, GRK6, OPRM1, SERHL2, ATP5MC2, WDR90, CDX4, FAM86B2, PPT2, KCNE5, LZTR1, ENTPD2, CD36, ELOVL2, CFAP206, SSUH2, ANKRD63,
PPP1R37, PRKG2, ELMO3, CHRNB2, PCDHB11, STX2, KCNH1, PCSK2, QRFPR, PLSCR2, RASAL1, GPR171, FGD3, RPGRIP1, OR3A2, ZSCAN16, OR2H2, GABRA2, ZPBP, ZNF497, IL11RA, FGFR1, NRBP2, ZNF391, KLK10,
CD58, FAIM2, CYP3A5, F10, TMEM168, NCAPG, CYP7B1, NPIPB7, RPLP1, CDC5L, RPL31, PVRIG, CCDC62, SDF4, ATAD3C, COLQ, CCDC60, ADGRB1, INSM1, BBS10, PPM1M, ATP6V1G2, ST3GAL5, KLF15, RUMY1,
JPH2, PTCHD4, CUBN, ZSWIM1, KCNIP2, B3GAT2, F7, CAPN3, FLACC1, ACSL5, LGALS1, ARSH, TRPC6, KCNK17, OR56A4, GPR153, CBX4, CYRIA, FANCD2OS, ZNF439, FGFR3, CCR10, FAM43A, CCDC163, ZNF774,
C11orf42, AKAP5, INSYN2B, SPINK9, UCMA, HRC, RAB40B, ZNF177, PLCD3, SLC8A3, GPR151, TANGO2, TLL1, DHCR24, PLIN5, CRH, HES4, C22orf15, PASK, CRYBA1, LRRC36, CRACDL, DRC3, SLC6A1, SPACA6,
SYT3, APOBEC3G, PCDHB4, MYL7, OIT3, GKAP1, ALDOA, USP18, PTPN7, ASTE1, LCN15, MAP3K9, MPZ, TSKS, EFNA3, RPL12, MYLK4, KRTAP5-11, ANAPC2, GABRB2, PCDHGA10, CCDC74A, RSPH14, CCDC172, STOML1,
CYP4Z1, SLC35C1, FLT3LG, KRT222, SCAMP3, H2BC14, FSCN3, GMNC, TCL1A, MYL10, VCPIP1, LARP7, DYDC2, ARMC5, TIGD6, INKA1, SMTNL2, ZFYVE28, TIPRL, ATRNL1, PJVK, CYP2C8, STAR, PSORS1C2, ZNF599,
HSCB, ZC3H4, SFSWAP, BBS4, PPEF2, ZNF772, OGN, UBR4, MFN1, ZDHHC11B, DSCAM, CFAP126, NAGPA, ACE, ST8SIA1, HSPA12B, LSMEM1, B9D2, FITM2, SYDE2, DDHD2, NPIPA5, ZNF492, PDCD1LG2, VSIG10L2,
MOCS3, PDE2A, PLD6, NUDT4B, CPLANE2, CTXND1, GLP1R, TCF12, STAG3, GRIA2, CHD5, CYB561D2, VSTM2A, PLEKHA2, KCTD17, MPP3, PHGDH, RPRM, PRSS53, SPAG8, LIAT1, KCNC1, VWC2L, CYP27B1, LRRC39,
HSF2BP, CITED1, RORC, OPRD1, ALDH4A1, LIG4, SOX7, SPRYD3, C9orf43, GK5, REEP4, LST1, CASR, NDUFA3, MAP10, ZNF699, TINAGL1, DLEU7, SLC1A3, CHRNA9, GDI1, MED8, MSANTD5, ZNF230, PAMR1,
PANX2, INHBA, IPO9, NLRC5, IL18BP, TF, LRRN4, ADH6

Silenced gene: SRP72
